Organism: Mus musculus
Source: KnockTF
Method: differential expression after knockdown or knockout of a transcription factor or cofactor; direction is not given

Most changed genes, in the source's order (200):
Psmb2, St8sia3, Eif2s3y, Or4d5, Actrt1, Aqp8, Or51r1, Cubn, Fkbp6, Abhd3, Xlr3b, Zfp418, Msantd5f1, Myo1f, Sox30, Rhox5, Igf2, Slfn8, Xlr5c, Plagl1, Or8b41, Syt14, Ddx3y, Or4a71, Upb1,
Ifi205, Slc40a1, Zbp1, Tcstv1a, Otx2, Nostrin, Rhox6, Acta1, Fgf15, Or13p8, Phldb2, Rab6b, Flt3l, Cyp4f14, Foxa2, Glipr1, Cdc42bpa, F2rl2, Galnt9, Anxa1, Or4f4b, Calml4, Tagln, Nsg2, Hkdc1,
Crtam, Xlr4b, Scx, Fhl1, Hoxb13, Krt20, Dpep3, Prmt8, H19, Efemp1, Crybb2, Wnt7a, Vnn1, Wnt3, Bmper, Cited1, Pax6, Gpr55, Hlf, 7630403G23Rik, Ifi203, Ubd, A630077J23Rik, Cox6a2, Spic,
Or6b6, Rhox9, Tnnc2, Tmprss2, 9530059O14Rik, Pnliprp2, Oasl2, Or10d1, Slco2b1, Or52h7, Tnni2, Piwil4, Hus1b, Klk8, 1700013H16Rik, Fgf8, A2m, Tcstv3, Tacstd2, Lyzl4, Ankrd1, Hpca, Efhc2, Cox8c, Chac1,
Tspan9, Cryab, Cited4, Sgpl1, Pla2g12b, Ldhal6b, Adipoq, Gprin1, Ms4a10, Cabp2, Syt4, Reep6, Htr1a, Nudt12, Pitx1, Lxn, Tspan8, Nap1l5, 1700128F08Rik, Farp1, E030003E18Rik, Sohlh2, Or8k32, Espn, Hyi,
Ccdc80, Syce1, S100a13, Ptpn4, Gcgr, Mpped2, Cdx4, Ucp3, Sgk2, Wnt7b, Chga, Ca14, AI854703, Smc1b, Neurod1, Fbp1, Trp73, Trh, Wbp2nl, 1700108J01Rik, Csdc2, D630039A03Rik, Tro, Nherf4, Chst5,
1810018F18Rik, Spry4, Myo1g, Mst1r, Smtnl1, Pah, Robo4, Vil1, Lmo1, Krt19, Ca4, Eomes, Casp8, 3110099E03Rik, Slc2a12, Ttc9, Dppa3, Atp1a2, Foxd4, 0610005C13Rik, Colec12, Rin3, Gfer, Wnt4, Tcf23,
Or6c208, Mir9-2hg, Rbp1, Perp, Krt18, Mal, Tgfb3, Alox15, Fos, Hrh3, Csf1, Sall2, Lrp12, Pdgfa, Smad7, Sfmbt2, Padi3, Or56b35, Drd4, Celsr3, Akr1b8, Dnmt3a, Ftcd, Krtap20-2, Pdha2

Perturbed factor: Tet1 (DataSet_11_216)
